Organism: Homo sapiens
Source: Harmonizome dataset LINCS L1000 CMAP CRISPR Knockout Consensus Signatures
Set type: gene perturbation
Association: gene-gene associations by differential expression of gene A following perturbation of gene B
Measurement: gene expression by L1000 assay

Increased expression (250):
TM9SF3, GAPDH, USP7, AKR7A2, TFF3, CASP10, DEGS1, JCHAIN, FRZB, HELLS, TSPAN8, NR2F1, MATN2, CASP2, SORD, RGS5, COL14A1, OLFM1, HDAC1, PHTF2, HMGB2, HNRNPA3, TNFSF13B, HOXB6, SPARCL1,
TXNIP, VWF, SMC1A, BMPR1A, SERINC5, HMGB3, VDAC3, COL1A2, CCNF, DPYSL3, NPIPB3, AGR2, LEPROTL1, CDH1, BARD1, LRRC17, GINS2, CPS1, PRC1, NMU, EDNRA, FOXF1, PTN, HMGN2, CDCA4,
NEFH, CXCL14, DLGAP5, REEP1, GREB1, KIF20A, PLN, KIF11, POLE2, TMEM176B, TRMT5, COL3A1, MYH11, NUSAP1, C7, PTCH1, PBK, RTN1, ENPP1, DMBT1, TMC5, AKR7A3, HOXC6, NUCKS1, ACSL5,
RUFY3, ELOVL6, ADO, PTPRN2, CENPF, C2CD5, BRCA1, GAS2, APOLD1, TMEM176A, FASN, TMEM106C, LSM5, PCGF2, MLPH, DHFR, GPX2, PRKAR1A, STON1, DDHD2, CEACAM5, GGCT, GTSE1, REG3A, ERLIN2,
PIR, LGALS13, SFPQ, CTSK, POLA1, CFH, SKP2, SEPTIN2, RRM1, PBX3, IGF1, ADAM9, CEP55, NCAPD3, ATP8B1, LGALS1, HSD17B4, CCNB2, CBR3, SFRP4, ZBTB18, LPCAT1, KIF18B, PDGFRA, SLC16A6,
ASPM, ACTA2, CHN2, NTS, PDGFRL, NEK2, SMS, NPY1R, TMEM255A, ECM2, RPA3, ISYNA1, CIT, NEIL3, ANP32E, CDH11, GSTT1, SPAG16, LANCL1, ID4, CDKN1B, CD99, SLAMF7, DEK, TMEM14A,
KANK2, EPHB2, HSDL2, AMPH, ZNF217, ZNF160, SIDT2, DLK1, SEPTIN10, LBR, EPCAM, PLA2G7, NDC80, PDCD4, ARL6IP1, HADHA, TBCD, PSRC1, PDLIM3, ITGB3BP, PRKDC, NLGN4X, TOP2A, CENPU, FBXW12,
CALHM2, PTK2, NSL1, ZFYVE16, HS3ST1, PSPH, WFDC1, SLC37A4, CFD, PRIM1, PDGFD, JAG2, C5orf15, TARP, NVL, TARDBP, LHFPL6, VRK1, GSTO1, PDZRN3, OGN, TMEM168, NES, TMPO, SUN1,
ECI2, NBL1, DCXR, MYBL1, CALCA, XPO1, LUM, LIG1, SLF2, PSIP1, ICMT, LAMP5, CCNB1, NSD2, NCAPG, DNM1L, ZNF587, CBX3, PRR11, RRM2, COPS4, PCP4, FBLN1, COL5A2, CTNNB1,
GALNT10, CCNA2, KIF4A, SEPTIN7, GRP, GLO1, MAD2L1, RCAN2, GALNT6, ATP10B, AZF1, ARL3, SUV39H1, KIF14, ZNF589, ZNF652, EIF4E, KLK2, DEFA5, CTNND1, NAE1, FOXA1, RMI1, HOXA5, HNRNPA2B1

Decreased expression (250):
DNMT3A CA2 LTF S100A9 CXCL8 S100A8 TPD52L1 KRT7 TFPI2 CRYAB ANXA3 BTF3P11 GNAS ZNF281 ATF3 SLPI NRCAM ANXA1 S100A12 H1-2 HMOX1 CRISP3 CITED2 MIR22HG POLR2D
MAL KRT19 PERP CD59 PPP1R15A SNCA PITX3 KRT6A CEACAM8 RND3 EMX2 MAP7 CSRP3 KRT14 PROM1 CDA BTG3 KRT6B RGCC TNFAIP3 MS4A3 MT1M CXCL1 SERPINB2 ELL2
SLC1A1 MVP MAP1LC3B H2BC12 TACSTD2 MMP9 TGFBR2 SLC31A2 HACD1 CXCL5 MT1X IL6ST POSTN UGT2B28 KRT5 CDKN1A WIPI1 FLRT3 ISG20 PTP4A1 KRT15 CHP1 DNAJB9 STC2 BEX4
YPEL5 SPRR1B GADD45A POLDIP2 TM4SF1 SLC7A7 SGK1 SLC38A1 BPI FOLR1 PHYH MFAP5 LCN2 ELANE MT1G PLK2 GSTA1 RETREG1 KLF9 DEFA4 MT1F IRS2 EIF5 DNAJC6 CXCL6
BBOX1 CARMIL1 ANPEP CHI3L1 KLHL24 KLF6 FADS3 RBMS1 ABLIM1 SOD2 S100A2 GOLT1B ALOX5AP PAM CEACAM6 CNN3 CAMP ARL6IP5 HBD MPO ITGA3 PMAIP1 DUSP1 ACTN1 MMP8
P3H2 CXCL13 TNIP1 TSPYL5 HTATIP2 TRAM1 CD55 AOX1 SFRP1 AKR1C3 G0S2 KPNA4 AKR1B1 S100P FGG QPCT GALNT14 BTG1 IL1RN CSTA PXDN FHL2 ASPH NFKBIA SLC4A1
TNFSF10 CIAO3 PLTP TIMM22 MX1 NT5E SVIL LAMB3 SERPINB5 HSPB1 FOXG1 H1-0 RFTN1 GRN LAMC2 EDN3 TRIM29 C1RL SDC4 JMJD6 NPC2 MAFF DUSP5 YRDC PTPRM
PARD3 DDX21 CDCP1 BID CLTB RAI14 CEBPG SLC2A5 FOSL2 TNNC1 H2AC6 ADAMTS1 FGF9 BAALC SPRR3 UBE2L6 CA12 SLC39A14 SIK1 SMAGP DNAJB2 AQP3 PSAP TPM4 SCPEP1
AP1S1 H2BC5 CLDN7 LAMP3 TGM2 RASGRP1 B3GNT2 CUX1 PI3 DDIT3 YBX3 EFNA1 DRAM1 FNDC3B LHFPL2 MBD2 BAG3 STC1 KRT17 BPNT2 RELB ZNF91 KRT16 TGFA LRRFIP2
MT1HL1 PLBD1 CD14 SERPINB1 OPTN ADAM10 GLRX CD200 DUSP4 RHOB PLSCR1 CTSS RRAGD HIGD2A LOX SERPINB7 MGLL P4HA2 IL32 ICAM1 HSPA2 BASP1 PRPF18 RRAGC CD34

Gene set: WDR72
Link: https://ncbi.nlm.nih.gov/gene/256764
